Organism: Homo sapiens
Source: Enrichr library Sciplex Drug Perturbation Signatures 2025
Set type: genes differentially expressed after treatment with a drug or compound
Resource: https://jaspar.elixir.no/

Up-regulated or higher (500):
GOLGB1 ARHGAP12 RAB11FIP1 RRBP1 ATXN3 PITPNA MORF4L2 KLHL5 CAMTA1 TTC7B FBXO11 IFNGR2 RICTOR ABTB2 ITGB5 CENATAC FBXL20 UQCC1 UNC13A GLIS3 SRSF4 PLCB1 CNTNAP3B PDXDC1 EPS8
IRF2BPL ARMC9 SLC12A2 TACC1 TMTC2 TGFBI THSD7A MSH3 SLC38A9 SPG21 SMAD2 CRLS1 ARL15 BAZ2B WDR72 TCP11L1 SIRT1 TMEM263 ARID5B TRAM1 PLEKHA5 CNTNAP3 SPATA6L PARVA RHOBTB1
CDH17 BAIAP2L1 BICC1 AKT3 PHKB ATRX UBE2D2 INO80 MAST4 PRPF8 AFDN PAFAH1B1 PRPF38B TP53BP1 ARHGEF28 ACBD3 TNRC6B LPGAT1 ITFG2 TLE5 TM4SF20 CTNNA1 SEMA3A RAB2A YWHAE
SPPL3 NTN4 FAM13B RERE MAP3K1 RNF19A NBEAL1 JMJD1C SOD2 ABLIM1 KCNT2 TAF2 PPP2R3C IRAK2 DIP2C LPP SLC38A2 FOXP1 CHD6 CFDP1 TRAF3 GNB1 ARFGAP3 CARD8 UBR1
EGLN1 HYCC1 NUMB JUP RIC1 FCHO2 TMEM165 HKDC1 MITF IARS1 SSH1 ERC2 SMIM14 CALU ST3GAL1 CACNB2 MAML3 DCP1A SLC30A5 KIFC3 ZFHX3 POC1B PDE8A LRMDA ASCC2
SLC25A33 TRPC4AP TNS4 ITSN2 DPYD SH3D19 ARID4B RORA TRPC1 DSCAM PLD5 UBE4B P3H2 KLF5 PTCD3 ARHGAP26 ANKRD44 WASL AHCTF1 NIPA1 WDR70 APPL2 GFPT1 FRYL FNDC3B
RPS6KC1 GALK2 PNPT1 CCDC57 NSD1 KPNA4 USP22 CLTC GNAI1 PRTG TTC6 ERN1 GOSR1 SVIL NFKB1 MON2 NFX1 MAP3K2 MUC5B TESC CATSPERB PCED1B COA1 PTBP3 PLAUR
HOMER2 NUP35 ALCAM SEC31A GSTP1 YWHAQ AHCYL2 RNASEK PM20D1 LRP8 DOCK5 INO80D LIMCH1 TMOD3 SEC22A RPRD2 RNPEP USP34 WNK1 DSTN SKIL SNX25 GLG1 FBXW7 SH2D4A
KMT2C SLC25A2 PI4KA TMEM168 PDE1C PHACTR2 WSB1 ANKRD28 MAN1A2 FUBP3 PHF14 CSNK1D SLC44A1 PRSS3 AMBRA1 CFH HEATR5A CST1 DNAJC7 DPY19L3 MYO6 RNF130 NR1D2 CACNG6 CNKSR2
PRKCSH GSR LMO7 SEC24D PIR MYO1D PTPN11 PIBF1 TENT2 TANC2 PLEKHH2 FOXO1 PLPP1 REV3L AGO2 ALDH3B1 CP SCAMP1 PTPRM NR4A1 BMERB1 GRN FGA KIF2A RAB3B
IQGAP1 PIK3C2A EIF4G3 ITFG1 ENSA MTUS1 NHSL3 RHPN2 SOX4 PTPN12 INPP5B EPC1 SMAD6 UBE2R2 GRAMD1A TGFBR1 DNAAF9 GPCPD1 PALB2 NFAT5 PSD3 ABCC3 THSD4 ZZZ3 MED14
RBPMS RPS6KA3 SGPP1 TMEM156 EML4 PTGS2 NF1 ZBTB20 MYO9A SLC4A7 SLC25A37 BCAS3 SNAP25 NOSTRIN ASXL1 IBTK HLCS TTC39C ST6GAL2 CSTPP1 EEPD1 EFNA5 NETO2 ACADVL HECTD1
FBXW8 FER VPS53 PLAGL1 ANKRD27 EVA1C TENM3 LUC7L GALNT15 NT5C2 ATOSA UBE2J1 ZNF704 PTPRJ SYNE2 AKAP12 PCMT1 GTF2E2 PPP2R2A CD2AP PAPSS2 METTL16 PUM1 DNAJC10 LTBP1
GCC2 ABCA1 TAX1BP1 CDC42BPA NRG1 HDAC5 RBM6 PDGFD ETNK1 SFSWAP GRB10 HNRNPC DSPP ATP9A SEC23A RPS23 PDZD8 USP8 METTL8 DGKD AHI1 PDE7A LHFPL2 CDC42SE2 SHLD1
RHOA BMP6 PAIP2 ST8SIA4 RELB TRIM25 FN1 LARS1 PIP5K1A CRIM1 TP63 HNF1A UIMC1 PIGL ATP8B1 RHOQ ANKMY1 CACNA2D1 TRIO SPINT2 RARRES1 TBC1D8 GORASP2 DYNC2I1 IGFBP3
TFPI TCTN3 ZBTB35 HM13 UST USP36 TXNRD1 ARHGAP5 DHX9 STK39 UBE2B SERINC5 RABGAP1 SEC63 EXOC6B IDE GNAS RAB1A URI1 GNAQ NBEA PPP4R3A SRSF11 RHEB DGKH
UBE2H NFE2L2 CYB5B GPRIN3 VPS54 YIPF4 KAT6B BIRC6 BMPR1B TP53 RAB3GAP1 NR4A3 USP53 HIPK2 HDAC8 PHLPP2 PRPF40A FNDC3A ARFGEF2 MEF2D WAPL KLF7 ANK3 MAP4K4 PCYOX1
RPAP2 WWP2 PDLIM5 FAM107B KDM5A TRPM7 ARID1A DOCK1 CD55 REV1 ECPAS ITCH MTA3 TBC1D16 ATM WDFY2 ETFA DCAKD MAPK6 MIA3 ELF2 HBS1L RNF145 MPZL1 PTK2
NDFIP1 USP3 LARGE1 RPL31 GNG12 MFSD6 EBF1 EPC2 ZNF367 TOX3 OPHN1 SMOC1 MLPH FSTL4 RALGPS2 ITGB1 MUC5AC CREB3L2 ASCC1 NCOR1 MSI2 PLA2G4A CRY1 OSBP TTL
NEO1 SOS1 GAB2 MCU ITGAV SRGAP1 ACTR2 PELI1 CPLANE1 AGFG1 HNRNPF ARFGEF1 HMGCS1 BRAF NR3C1 PAPPA PPM1B TGFBR2 ATXN2 AKAP13 GPC6 WWP1 RBM26 RPS9 SESTD1

Down-regulated or lower (500):
SLC25A21, VTI1A, TUBA1B, NCAPG2, HSPA4, MMS22L, DHDDS, STX8, LY6E, SLC20A1, CDK6, CAPNS1, CTCF, PRKAR2A, QSER1, CEP112, DENND5B, NUCKS1, RASAL2, CYP24A1, DST, ABCC1, IGF1R, CAMK2D, XPO1,
RPLP1, PTRH2, PFN1, RPS6, IPO9, STK32B, SBF2, PBRM1, ROCK2, TUFM, MYO1E, H3-3B, RPS14, AFAP1, SLC7A5, PCDHB16, RPL29, TOP2A, DCAF7, PRKCA, SAE1, HPCAL1, RAB33B, TEAD1, CAV1,
TK1, CALM2, POLA1, NDUFS6, WWTR1, ZMYM4, SON, CHORDC1, CASP8AP2, PEX26, TIMELESS, GNE, ZKSCAN1, SPTBN1, CANX, MLLT10, PDIA4, RHBDD3, RPL30, TGFBR3, ABCC2, CEP290, BICDL1, SLC7A11, CACNA1D,
RNF213, NCKAP1, SLC35F3, MPHOSPH9, MYEOV, SCD, GCLM, RPL12, COX8A, UBC, PPA1, ATG7, GANAB, MSH6, PTGR1, PPP3CA, CLU, CTTNBP2NL, TGOLN2, PLEC, SH3PXD2B, AKR1C3, ZNF407, CARMIL1, AKR1B10,
ASH1L, ELOB, NSD2, PSMD13, KLHDC4, PVR, TUBD1, NCOA7, HNRNPU, EPAS1, NFIB, CEACAM6, CENPF, EIF4G1, ADGRE5, ALDH3A1, TSC22D1, JAK1, CCT4, FASN, AQR, BLTP3B, RPL38, MYADM, SPIDR,
PBX3, RPS8, FADS2, SPECC1, PDE7B, S100A6, PITPNC1, WAC, RPL23A, AKR1C1, NCAPD2, LAMA5, GPX2, PDE4D, DLGAP3, PCSK5, TRIM9, TUBB, CSNK2A2, PHC3, UBL4A, EPHX1, UBTF, UBR3, KIAA0586,
RPL8, RAB10, PLOD2, HADHA, TCF12, KNTC1, SRRM2, KDELR1, NUDT3, CHST11, KLF12, C5, PKP4, RPLP2, RUVBL2, GCNT3, RFX3, TPX2, CCNI, CORO2A, SEMA4D, RNASE12, SGPL1, MARK3, CLTB,
PAWR, TMSB10, RPS7, XXYLT1, DOCK4, LRIF1, RDH11, WWOX, FLNA, MLEC, YWHAB, CKAP5, ZWILCH, TNFRSF10B, TGIF1, LOC112694756, RAD51B, ACTG1, PRKDC, AHCY, ARRB1, MKI67, BLTP2, FPGS, SPATS2,
LDHA, NCOA3, GPRC5A, CLASP1, EIF2B3, KHDC4, ECT2, LIN52, AGR2, TANC1, AFF1, RBM47, TFDP2, ANO6, MAPKAP1, NOP56, PTPN4, KMT2A, HAT1, EMC10, SLC25A43, FANCC, CFLAR, UVRAG, DEGS1,
RPS24, FAM222B, FAF1, SET, MTCH2, MEGF9, SSH2, CDKAL1, VDAC2, GRAMD1B, PRDX1, TAC4, UBAC2, GAPDH, AKAP9, TOM1L2, CREBBP, TTF2, SERPINE1, PPP6R3, RECQL, PSMA7, ANXA2, USP37, USP7,
WDR89, AKR1C2, UBR5, ADCY8, FMNL2, CLASRP, PHTF1, EXOC4, THADA, PFKP, IQGAP2, KRT8, RPS12, SDC1, MAP7, DYNC1H1, FLNB, KRT18, CSPP1, CTSD, PLCE1, PPM1D, CMIP, TXN2, TNFRSF10A,
SLC15A4, AP1M2, MAGED1, INTS7, NSD3, RPS3, BTBD7, TASOR2, MYCBP2, GCLC, PTMA, ATP5MC1, FBXL17, BCAR3, CEMIP2, SLC7A7, ATXN7L1, SIPA1L3, HSPA8, TAGLN2, CENPP, ASPH, PACS1, UBE3C, DBF4B,
ARL4C, LIMD1, FTH1, S100A10, NUP153, KIF4A, VCAN, CTDSPL2, SEPTIN9, EIF4G2, HACD3, PSMD7, EYA3, PROC, KDM2A, IGFBP4, INVS, ZDHHC9, ENO1, XIAP, HGD, PBX1, BASP1, HELLS, MYO18A,
POTEF, CD151, TNFRSF1A, FGD6, PKM, RPS5, MINK1, PDCD6IP, PROCR, G6PC3, CALR, ARHGAP35, ABI2, RFWD3, CHML, AFG2A, NONO, CCAR1, SLC3A2, PRPSAP2, LAMC1, MRPL13, CEP128, FIGN, BRIP1,
MUSK, RPS16, ARHGAP11B, NRCAM, PAPOLA, CHD7, RPSA, ASPM, WDHD1, KRT7, SNRPB, FOXK2, TOPBP1, ALDH1A1, MCM10, ADGRG6, CLPTM1, BRCA1, ATP5F1E, RASA2, ARHGAP18, GPHN, SREBF1, MAGI3, XRCC5,
SQSTM1, ACACA, PPIB, FDPS, EIF5AL1, VAV3, B4GALT5, KIF23, TBL1X, TNS3, AGAP1, TKT, RACK1, HSD17B12, NRIP1, MEGF8, ZNF106, COMMD10, MAP1B, OSGIN2, COMMD1, LARP1, TPI1, S100A4, MYO19,
HMGB1, FANCI, NR6A1, IREB2, DBI, DCBLD2, CREB1, GALNS, NQO1, NECTIN2, SMAD3, UBA3, ATP5F1B, HSP90AB1, GNPDA1, RPS19, DIAPH1, SYNGR2, PICALM, DPEP2, PRR11, RNASEH1, PSMB3, AATF, PNKP,
PHGDH, MED13L, SLC2A6, KIF11, KIF21A, S100A11, CTPS1, FTL, SFTPA2, ANXA1, ENOSF1, SEPTIN10, TOB1, TAOK1, RBMS1, AHNAK, SSR1, PRXL2A, KRT19, TAPBP, HSP90AA1, MAP3K14, EPB41L4A, NPRL3, RCC1,
EIF5B, CUX1, ORC5, ITGA6, SLIT3, METTL15, KPNB1, SLC6A6, ACTN1, ERC1, SEC16A, TMSB4X, ACOD1, RBMX, KRT81, APRT, CLIP1, ABTB3, BICD1, CA12, HIF1A, XRCC6, LYRM4, PPM1G, GAPVD1,
TMBIM6, FBXL18, ODR4, PLEKHA7, ACTN4, LUC7L3, ZZEF1, RBFOX3, PARD3, VPS36, RPL39, TUBB4B, GOPC, POLE, HACD2, KCTD20, TBC1D5, HSP90B1, NUP155, PPHLN1, VPS72, PDE10A, CHCHD3, RPL19, MGST1

Set: A549 TMP195 10UM 72H
